Organism: Homo sapiens
Source: Enrichr library LINCS L1000 Chem Pert
Set type: genes differentially expressed after treatment with a drug or compound
Resource: https://clue.io/

Up-regulated or higher (31):
KIF18B CDC14B ELK4 DPT GNAT1 CRHR1 PPIA KIF15 GPRASP3 IGFALS PPP6R1 NPRL3 NPR2 KIR2DS3 CDK10 IMPDH1 IL22RA1 PDE4DIP CCT8L2 DHX9 KLK13 DPYSL4 PPFIBP2 INPP5D APOC4
DSP KCNK5 AGK GRM4 EIF3M FAM234B

Down-regulated or lower (40):
ABHD6, AGGF1, AKR1C1, ANKRD36BP2, ATG4B, BZW1, CACFD1, CCL5, CENPC, CHRNA3, CHST3, CMPK1, CNIH1, CNTN1, CPNE3, DFFB, DNAH17, DOCK9, DPF2, DRAM1, DSG2, EHMT1, EML3, ENOPH1, EPS8L2,
ESRRA, GRIN2C, HFE, HHEX, HSPH1, IGHM, KANSL1L, MELK, NOP14-AS1, NREP, POLG2, SCP2, SH3BP5, SLC35F6, SPX

Gene list: CPC006 SW948 6H-ku-0063794-10.0
